TMEM140
Homo sapiens, CM4AI KOLF21J CRISPRi Gene Perturbation Atlas, Harmonizome

Up-regulated genes (250):
ACSL5, ADAMTSL5, ADGRL4, AGR3, AKNAD1, AMER3, AQP8, ARHGAP15, ARHGAP42, ARL5C, ARPC1B, ARSF, ARSI, ASIC3, ATP9B, AZGP1, BAAT, BANF1, BHMT2, BIN2, BIRC3, BMP5, BPIFC, BTNL2, C20orf202,
C3orf22, C9orf152, CAMK2A, CAPN14, CAPN9, CATIP, CBLN3, CBX8, CCDC102B, CCDC126, CCDC78, CD300A, CD5, CDC20, CDH17, CEACAM21, CELF3, CGREF1, CHADL, CHCHD5, CIMAP1B, CLRN2, CNTROB, CYB5D2, CYLC2,
CYP26B1, CYP2A6, DAZAP1, DDI1, DGKA, DNAAF1, DNAH8, DPPA3, ECE2, ELOVL3, EML1, ENPP7, ENTHD1, EPCIP, EXOC3L4, FAIM2, FAM221B, FCRL5, FEM1C, FGF23, FGF8, FGR, FNDC8, GATA2, GBP3,
GJA9, GJD2, GNG8, GPR150, GPR18, GPR25, GPR75, GRAP2, GREM1, H2BC3, H3C13, HACL1, HAVCR2, HBG1, HCRTR1, HIKESHI, HLX, HNF1B, HRH1, HTRA3, IDO2, IL18, IL1R2, INHBA, IRAG2,
IRX4, ISL1, ISLR2, ITGA10, ITIH6, KCND3, KLK7, KLRF2, KRTAP13-4, LAMB3, LAMP5, LILRB3, LMNTD1, LMX1B, LOC107986837, LOC114841035, LPAR5, LPCAT3, LRRC25, LRRC36, LRRC4B, LRRC55, LRTM3, LY6G6C, MAGEB3,
MAJIN, MED30, MEIOSIN, MGAT4D, MIA, MROH5, MRPL53, MRPL9, MS4A7, MSMO1, MST1R, MYADML2, MYBPC1, MYBPHL, MYEOV, MYL6B, MYPN, NCR3, NDUFA12, NEXN, NGDN, NINJ2, NLRP14, NPPA, NR4A3,
NUTM2D, OLIG2, OLIG3, OR2A7, OR2AG2, OR6B1, PDCD1LG2, PDE6A, PDLIM2, PEPD, PGAM4, PIMREG, PLA2G4E, PLEK2, PML, PNLIPRP1, POGLUT1, PRELP, PRM1, PRSS50, PTPN20, PTPN7, RAB36, RAB3D, RANBP3L,
RAP2C, RASL10A, RDH8, RFC5, RNASET2, RNF112, RNF169, RNF222, RNPS1, ROBO4, ROCK1, ROPN1B, RORC, RPLP1, S100A2, S100P, SAMHD1, SCRT2, SDS, SEC14L3, SEL1L2, SETD1A, SFRP4, SFXN3, SHISA8,
SLA, SLC25A51, SLC34A2, SLC38A3, SLC39A9, SLC7A9, SLC9A2, SMIM22, SMIM3, SMIM41, SMPD1, SPHKAP, SPMIP3, SRM, STMP1, STRC, SULT6B1, SVOP, TACSTD2, TBX10, TEX48, TGM1, TLR8, TMEM121, TMEM130,
TMEM150B, TMEM235, TMPRSS13, TMPRSS15, TMSB10, TNFSF13, TNIP1, TPTE, TRIM74, TRPV5, TSFM, TSPAN8, UMAD1, USH1G, USP50, VCX3B, WFDC11, WFDC13, WNT10B, YWHAZ, ZDHHC14, ZFYVE21, ZNF467, ZNF804A, ZNF880
